# PI4KA

Organism: Homo sapiens
Source: Harmonizome dataset CM4AI KOLF21J CRISPRi Gene Perturbation Atlas
Set type: gene perturbation
Association: gene-gene perturbation associations by differential expression of gene A following perturbation of gene B
Measurement: gene expression by RNA-seq

phosphatidylinositol 4-kinase, catalytic, alpha. This gene encodes a phosphatidylinositol (PI) 4-kinase which catalyzes the first committed step in the biosynthesis of phosphatidylinositol 4,5-bisphosphate. The mammalian PI 4-kinases have been classified into two types, II and III, based on their molecular mass, and modulation by detergent and adenosine. The protein encoded by this gene is a type III enzyme that is not inhibited by adenosine. [provided by RefSeq, Sep 2014] (NCBI Entrez Gene Database, 5297)

Increased expression (221):
KANK4, GAB3, SPINT4, CRACR2A, PLAGL1, OGFOD2, CCDC121, KIAA1614, FAM133A, SPACA3, GMPR2, PSD, A3GALT2, APC2, DNAI2, SLCO1C1, CGREF1, PKLR, IAPP, ARHGEF33, LHCGR, SEMA3G, SPTBN5, HORMAD2, CYP27B1,
RAG1, OTOA, TMEM79, ZBTB42, LRRC24, SMIM17, C10orf105, MTTP, SPATA45, SHCBP1L, HLA-G, REC8, MRPL22, P2RY8, CC2D2B, PPP2R5B, FLI1, SLC23A3, IZUMO4, OR2A5, ASMT, SLC39A5, TSSK6, DDX47, PLCXD3,
KLHL34, NEU4, SOX14, HGD, DGAT2L6, PCDHB4, CPNE2, TM4SF20, NXPH4, PRICKLE4, SPINK6, VSTM2B, SPOCK2, ZNF75A, TEX13B, TUBB1, MUSK, INHBA, LDHA, ZNF816, LRRC8C-DT, TBC1D3L, LPIN3, TMPRSS6, PIRT,
OR52E5, SPATA22, ARMCX5-GPRASP2, KHDC1L, SPMIP11, STING1, VSIR, PWWP3B, H4C12, PVALEF, CFAP276, CFAP299, TEX46, CCNP, KASH5, CFAP119, LORICRIN, KCND1, HTR3C, METTL1, ZNF572, CACNA1S, CYP3A4, CTU1, IDO2,
IL31RA, CRLF2, PCDHB11, IFIT2, KLRF1, FAM186B, FAM186A, WNT9B, PABPC1L2B, VCX3A, ADPRH, RBM44, CCR9, EXOC3L1, GJD3, SLC12A5, DMP1, LIG3, GET4, LRRIQ3, FJX1, WFDC1, PLET1, TNNI3K, SH2D4B,
HSD17B8, CCDC27, CAGE1, QSOX2, KCNS1, VMAC, SULT2B1, CYBB, TMEM150B, PAG1, SMIM22, PMP2, EBF3, GNA15, OXGR1, PCDHGA3, PCDHGA8, CRHR1, NMBR, TSPAN16, RIN1, OPTC, MEIS2, LAMB3, ADAM12,
GBX2, LRRN4, DRC7, P2RX7, FLRT3, VWA3A, FBXL22, KLK7, UTS2B, ARHGEF37, RBM20, ANKRD55, GDPD4, B4GALNT1, TPTE2, BTG2, BOLL, SFTPD, TMC3, SPX, MPP3, TNFSF4, EVPL, LYPLA1, ZNF804B,
ABCC1, NR4A3, TECTA, SULT6B1, ACOT12, FAM194C, SLC28A2, CPB2, C16orf86, HEPHL1, LRRC61, RFX6, BRICD5, NOXO1, OXT, TPH1, ECM1, APOL6, AJAP1, CHRM1, ANKRD62, MST1, LIMS1, PRAM1, NTSR1,
LCP2, SPTLC2, SYTL5, ZC2HC1B, LYPD6, CACNG7, IL17C, AZU1, GPNMB, MFNG, PHYKPL, ARL11, CD200R1L, CCDC62, PAM, CADM4, CATSPERG, PRKAA1, GSDMB, GARRE1, MFSD2A

Decreased expression (102):
NR2C2AP, RET, USH1C, ST8SIA5, CERCAM, ARFGAP1, ASPN, EIF1AD, ANKEF1, GRPR, SPIB, ACTR8, MCOLN1, MED19, DPEP1, TNFAIP6, BSN, GPR183, NMNAT1, B3GNT9, REM2, RASIP1, FAM89B, FA2H, DUSP5,
CTBS, NECTIN3, PIERCE1, CFAP77, DEUP1, SPDYE10, DYNLT2, SPRR2F, PABPC5, S100PBP, AKAP9, MAP3K6, HAAO, KLF11, OAS3, CLIP2, PGF, CIMAP2, CYSRT1, LRRC20, CTXN1, VPS29, ERCC4, FOS, CDK20,
ZFP90, MUC4, MAML3, TSLIG3C, CYP4X1, FERMT3, C16orf46, NR1D1, XRCC6, HLA-DMB, TM4SF19, TEX22, RABGGTA, GAL3ST4, CRABP2, CYP2B6, RASL12, RPS6KL1, PPP1R3B, C5orf47, MAP4K5, CLEC2L, ENG, RUFY4, IFIH1,
LIG4, MTO1, RPP21, ADGRL1, H2BC12, GPATCH11, DDOST, DYNC2I2, FECH, MEGF10, TMEM106B, VAMP5, FAAP24, SEPTIN1, ILDR1, CYB5R1, GDF5, MGLL, CBR1, GDAP2, GATAD2A, IRAK4, ZNF268, GNPDA1, UQCRFS1,
ZSCAN10, MREG
